# AE-38-LX10_0.01uM

Organism: Homo sapiens
Source: Harmonizome dataset NIBR DRUG-seq U2OS MoA Box Gene Expression Profiles
Set type: drug perturbation
Association: gene-drug perturbation associations by differential expression of gene following drug perturbation
Measurement: gene expression by RNA-seq

Dose=0.01uM, 3-{[(1r,2s)-2-Aminocyclohexyl]amino}-5-(1h-Indol-7-Ylamino)-1,2,4-Triazine-6-Carboxamide, Syk tyrosine kinase inhibitor;selective SYK inhibitor targeting SYK (Novartis, 72202597)

Increased expression (4):
RPS14, FAU, CCL4L2, C19orf33

Decreased expression (1):
PPP1R9B

Link: https://pubchem.ncbi.nlm.nih.gov/compound/72202597
